Gene set: CPC006 SKMEL28 6H-(-)-gallocatechin gallate-88.8
Species: Homo sapiens
Database: Enrichr library LINCS L1000 Chem Pert
Set type: genes differentially expressed after treatment with a drug or compound
Resource: https://clue.io/

Up-regulated or higher (100):
AAK1, AKAP13, ANK1, AP2S1, APOOL, ASRGL1, ATXN10, B9D2, BCL2, BTF3P11, CASKIN2, CDC14B, CDH3, CFAP68, COPS7B, COPS8, CTNNAL1, CTRB2, CWH43, DBI, DCAF11, DDX4, DKFZP434A062, DNTTIP2, DTNA,
DTX2, EIF4B, ENPP1, EP300, ETS1, FBXO9, FOXC2, FSD1, GALR1, GJB3, HAVCR1, HEY1, HLA-DRA, HMOX1, HNRNPA3, HSPA1L, HTR2C, HUNK, HUS1, ID4, IFNGR1, IL17RC, ITCH, JAG2, JMJD7,
KAT8, KATNA1, KDM4A, KIF22, KRT4, LHX2, LIN7A, LMX1B, MTCL1, MTHFD2, MYCBP2, NCK1, NOP14-AS1, NR2E3, NTRK2, OPRPN, PARM1, PATJ, PCLAF, PIP4K2A, PLPP1, PRKX, PRLR, PRR5, PTGES,
PVALB, PVR, PWP1, RELB, RENBP, RGS9, SIGLEC8, SNHG20, STX1A, TAFAZZIN, TBC1D1, TGFBR2, TJAP1, TLE6, TLR5, TNS2, UBE2C, UBR7, UCP3, USP7, WDR7, ZKSCAN4, ZKSCAN5, ZNF10, ZNF451

Down-regulated or lower (59):
- CHD7 (chromodomain helicase DNA binding protein 7)
- ACYP2 (acylphosphatase 2)
- NRSN2 (neurensin 2)
- ERBB3 (erb-b2 receptor tyrosine kinase 3)
- FN3K (fructosamine 3 kinase)
- APBB2 (amyloid beta precursor protein binding family B member 2)
- FXR1 (FMR1 autosomal homolog 1)
- ZNF287 (zinc finger protein 287)
- DDX60 (DExD/H-box helicase 60)
- DENND3 (DENN domain containing 3)
- CACNA1I (calcium voltage-gated channel subunit alpha1 I)
- ESRP2 (epithelial splicing regulatory protein 2)
- PMS2P3 (PMS1 homolog 2, mismatch repair system component pseudogene 3)
- RAB27A (RAB27A, member RAS oncogene family)
- BABAM2 (BRISC and BRCA1 A complex member 2)
- EPB41L1 (erythrocyte membrane protein band 4.1 like 1)
- CRB1 (crumbs cell polarity complex component 1)
- COMT (catechol-O-methyltransferase)
- HOOK1 (hook microtubule tethering protein 1)
- NRTN (neurturin)
- ZNF783 (zinc finger protein 783)
- BCL7A (BAF chromatin remodeling complex subunit BCL7A)
- ADGRB1 (adhesion G protein-coupled receptor B1)
- ZNHIT2 (zinc finger HIT-type containing 2)
- ATXN7L1 (ataxin 7 like 1)
- HADHB (hydroxyacyl-CoA dehydrogenase trifunctional multienzyme complex subunit beta)
- CACNB1 (calcium voltage-gated channel auxiliary subunit beta 1)
- ARHGAP25 (Rho GTPase activating protein 25)
- GOLGB1 (golgin B1)
- HCN2 (hyperpolarization activated cyclic nucleotide gated potassium and sodium channel 2)
- NIBAN1 (niban apoptosis regulator 1)
- BAD (BCL2 associated agonist of cell death)
- BTC (betacellulin)
- CD3G (CD3 gamma subunit of T-cell receptor complex)
- ABCC6 (ATP binding cassette subfamily C member 6)
- STK10 (serine/threonine kinase 10)
- ESS2 (ess-2 spliceosome associated protein)
- BTRC (beta-transducin repeat containing E3 ubiquitin protein ligase)
- ADRB3 (adrenoceptor beta 3)
- COLEC11 (collectin subfamily member 11)
- CD6 (CD6 molecule)
- CYTL1 (cytokine like 1)
- REX1BD (required for excision 1-B domain containing)
- ESRRA (estrogen related receptor alpha)
- CHI3L1 (chitinase 3 like 1)
- ALAS1 (5'-aminolevulinate synthase 1)
- CEP85 (centrosomal protein 85)
- BAHD1 (bromo adjacent homology domain containing 1)
- PARP2 (poly(ADP-ribose) polymerase 2)
- ATP9B (ATPase phospholipid transporting 9B)
- STAT5B (signal transducer and activator of transcription 5B)
- AP1M2 (adaptor related protein complex 1 subunit mu 2)
- ECEL1 (endothelin converting enzyme like 1)
- DOK4 (docking protein 4)
- ADAM20 (ADAM metallopeptidase domain 20)
- BBX (BBX high mobility group box domain containing)
- KDSR (3-ketodihydrosphingosine reductase)
- FAM50A (family with sequence similarity 50 member A)
- CDK10 (cyclin dependent kinase 10)
